Organism: Homo sapiens
Source: Harmonizome dataset Carcinogenome Chemical Perturbation Carcinogenicity Signatures
Set type: small molecule perturbation
Association: gene-small molecule perturbation associations by differential expression of gene following small molecule perturbation
Measurement: gene expression by L1000 assay

Increased expression (7):
- HYOU1 (hypoxia up-regulated 1)
- ADO (2-aminoethanethiol dioxygenase)
- PACSIN3 (protein kinase C and casein kinase substrate in neurons 3)
- NOL3 (nucleolar protein 3)
- RPS5 (ribosomal protein S5)
- GTF2A2 (general transcription factor IIA subunit 2)
- TRAPPC4 (trafficking protein particle complex subunit 4)

Decreased expression (7):
TNFRSF21, CD44, KRT14, PPP2R5E, PSMD10, RND3, RNF43

Set: CRCGN015_MCF10A_48H:D17
n-butyl chloride 34.33 um perturbation at 48 h in MCF10A (Carcinogenome)
